# GSE169155_6_v_2_acetaminophen_mouse

Organism: Mus musculus (genes given as human orthologs)
Source: Harmonizome dataset RummaGEO Drug Perturbation Signatures
Set type: drug perturbation
Association: gene-drug perturbation associations by differential expression of gene following drug perturbation
Measurement: gene expression by RNA-seq

wildtype id saline strain c57bl/6 sex male intraperitoneal injection liver group acute vs alkbh8def id saline strain c57bl/6 sex male intraperitoneal injection liver group chronic (RummaGEO, )

Increased expression (11):
HNRNPL, TEX38, SYTL5, KCNMB2, PTPRK, SLC4A4, SH2D1A, SORT1, LRRC17, PPP1R3C, FCRL2

Decreased expression (21):
CNTROB, CRB1, CTPS1, DEMA1, DLK1, FOXO6, FST, GFRA1, GPAT3, HDGFL1, HOXB8, HUNK, LRP12, LRRFIP1, LYST, MYO9B, PRR5, RTKN, STAG3, TRIM65, TRIM67

Study: GSE169155
Link: https://rummageo.com/term-search?q=GSE169155
